Organism: Homo sapiens
Source: Enrichr library L1000 Kinase and GPCR Perturbations
Set type: genes differentially expressed after knockdown, knockout, mutation or overexpression of the named gene
Resource: https://clue.io/

Up-regulated or higher (300):
NPRL2, BLCAP, PRKAG2, MEG3, HLA-DOB, TPM2, INSIG1, TBX19, MGAT4A, SNED1, CCZ1, ARHGAP6, DDO, ASIC1, PTGER2, TRANK1, KCNA4, TUB, RPL18, PLCD1, H2AP, PLXNB2, PROZ, CD300A, MLL4,
GMEB2, SMIM14, AHCTF1, PLA2G15, TSPAN7, CANT1, ARSF, PGAM1, KCNA1, LIMS3, GH2, IKBKB, SYT12, CDX4, TBC1D17, PRKCE, ADISSP, MGRN1, RNF2, PKNOX1, L1CAM, RUSF1, SIPA1L3, ARID3A, ACKR5,
LOC100131510, DUSP21, KCNG1, B9D2, TBX6, DCAF8, INTS3, VRK3, LPAL2, CA6, FGF20, ELOB, HIPK2, DDR1, SULT1A2, KIR2DL3, KRT35, CLEC16A, GUCY1A2, ZNF205, KLK14, GPR25, ANK2, IKZF4, PRDM10,
ABI3BP, ITGAL, SGCD, SERPINA3, IKZF2, STK25, RPL24, FOXG1, CES1, COPB2, RNLS, PDE6A, GNAT1, ASIC3, HCP5, RPL13, CD70, TMEM143, TF, FAM153A, ZSCAN2, NFATC4, NDST1, IL3RA, GBX1,
KDM8, OPRD1, EPM2A, PCDHGA1, AGFG2, ZFP36, PLA2G2E, CDK17, CPEB3, CDC25B, JCHAIN, KIF24, ZNF205-AS1, MAP2K6, OR52A1, IL11, GPRIN2, AP5Z1, MUSK, H2AC18, OR1E1, HOXC5, CASP10, ASCL3, LAMA5,
PDE3A, SLC52A1, HCRTR1, NANOG, DBP, PDGFD, SSUH2, ZNF839, TFE3, RHOT2, ENSA, RBPJL, SLC9A5, SLC2A9, IGKV1-5, SPAG4, FSTL4, MPIG6B, TMEM214, ARID5B, TMOD2, RTN2, SUSD5, MKS1, STK38,
MYO7A, RNPEPL1, GRTP1, EIF2AK1, SYT5, UTF1, RHBDF1, ZBTB7C, F11, COG2, CDKL2, CARD14, RYBP, SLC6A13, RHD, DOCK6, NPAS2, IL36A, GSDMB, SYNC, DAXX, SMAD7, HERC2P3, CALCOCO1, LOC728855,
MYT1, LSR, GTPBP1, ZNF500, TFAP2A, DUSP11, E4F1, SEMA4A, DCAF6, SNX13, ZNF248, WDR45, IGSF9B, MICOS10P1, LOC100130331, KIR3DL1, ORAI3, TP53AIP1, SDK2, ZMAT4, PPP1R13B, SIRT3, PPP2R2D, SARDH, TMBIM6,
ALDOC, MRM1, ABL1, DNAJC13, LOC100170939, HDLBP, CYBB, CHRNB4, SNTG2, LTB4R2, GIPR, KDM5A, DYNC2H1, GNPAT, OR2H2, CMKLR1, SLC34A1, MDFI, PDXDC1, GEM, SQSTM1, SNX4, TMEM238L, TRAFD1, CCDC57,
STUB1, UBAP2L, FUT5, RDX, OLAH, CHD9, KCTD2, CCKAR, DLX6, TMPRSS5, WSCD2, LHFPL2, SUGP1, REPS2, HES2, SAA3P, DIDO1, SESN1, CDX2, THOC2, BCORL1, ITPR2, HYOU1, IQCE, AKAP8L,
FIP1L1, AP3B2, HCG26, BPI, LCP1, KIDINS220, TNK2, RPL10, MATN1, CD164, IFNW1, C1orf116, KPNA6, MMP19, TCTA, USP20, ZSWIM8, ALAS1, BTG2, POFUT2, CBLB, AVPR2, MARCKS, PIP5K1C, ATP2B3,
ZNF280A, HAUS7, MAPK8IP3, CADM1, SGSM2, BIN2, STAT5B, LOC100130741, GABRB3, RAP1GAP, PRKAB2, MINDY1, UBTF, LIMS2, DDR1-DT, REM1, TPP2, CCT8L2, ACAT1, NEURL1, NDST2, CACFD1, GDPD3, WDR25, IGKV4-1

Down-regulated or lower (300):
PIN1, H2AX, APH1B, RNF8, PPP2R3C, ADAM20, TMEM50A, FNTB, DYRK1B, MYF6, DDX39A, STEAP4, FAM13C, ATF7, OR1F2P, OSGIN2, RAPSN, SOX14, SH2D1A, UNC50, SPC25, RFC3, POLR2D, TSEN34, PSMC4,
FOXE1, ZMYM1, TNFRSF10C, HS3ST3B1, BRDT, GLB1, TAF5, SLC25A42, DGCR6L, TAF1, MRPL28, EP300, OR1A1, PSMC3IP, MT1F, GABRG3, AOC2, CHAF1B, BUB1, COX16, PTPN21, ARR3, LOC400084, DDX18, ICMT,
H4C6, MNS1, FOLH1B, TFIP11, PPIA, SNHG3, C22orf31, LOC729799, POLQ, RAB3D, TCP11, IPO8, MAGOH2P, HSPA8, CACNG3, ASRGL1, GOLGA1, LBR, CRYBB2, DCAF1, PPP1R2C, CNGB3, DUS4L, VAV1, PPP4R2,
ADAM18, MRPS10, CFAP70, RPS18, RINT1, KCNV2, DNAJC6, GLRX3, SEC14L3, LDHAL6B, IK, RPS10, DNAJC7, RANGRF, LAMA1, ST8SIA2, RPL7A, EIF4H, RAE1, ASMT, SELENOF, RPS3A, FGF17, LUC7L2, DYRK1A,
ME2, GP6, MIS18A, GMPS, DNAAF8, IPCEF1, LINC00837, MKKS, KIF18A, DZIP3, PAPOLG, RRM1, AKT2, MROH9, NTN1, NAALADL1, MOCS3, TCF25, BAD, CD28, KRTAP1-3, RBMY2FP, URI1, RBM3, TAF2,
PPP2R5E, TP53, ACSBG2, ZMYND10, C2orf72, RPL32, PKNOX2, IL3, SRPK1, PIGK, EXOSC2, SMIM2, COIL, TPRKB, GPR75, EEF1A1, CAMK2A, OR1A2, TEDC2, LINC00474, TOR1AIP1, LCE2B, IL4, ALOX12B, ERLIN1,
NUDT9, CINP, TNFRSF4, RPL30, FASTKD2, SPA17, PITPNA, APTX, CCNB2, SPIN1, ZFYVE9, CDK13, ZNF142, NPPC, TEDAR, GFI1, SPAG1, MAP3K9, GTF3C5, EYA3, TIMM8A, GNG13, SUMO3, GABRA6, THAP7,
MAPK8, EPB41L4B, GUF1, HRAS, SART3, RFX3, NTAQ1, NPHP4, GPR107, HTR7, CATSPERG, TMPO, RFC2, GRIK1, KCNK7, KBTBD4, CRYZ, BHMT2, LRCH4, CNGB1, DNPEP, PITX2, UCP3, ATF6B, MAP2,
TACR3, MBOAT7, GUCA1B, HPRT1, C2orf42, IL36RN, FAM120C, LTBP3, CSN2, NOL12, CRYBB2P1, PRKACG, PMEL, TXNDC9, LILRA1, AMHR2, CNTN6, IL5, ZKSCAN3, NIF3L1, G3BP1, ENOPH1, TRAM2, MALT1, MRPS2,
PSMC3, NUP205, ADGRE1, L2HGDH, TFAM, ZNF280B, SUPT6H, SDAD1, FANCI, TAS2R16, ORC6, ODF1, SMPD1, TBCB, TAAR5, API5, CDK4, IL2, SLC30A10, IRAK3, RPS13, PKN2, NOL8, LYRM2, ANKRD7,
TNP2, VPS41, ARL15, MRPS27, RPS2, DOCK5, ZNF226, ZNF24, CRYZL1, CDK2, ACTR1B, TTC21B, ABCA7, N4BP2L2-IT2, SON, RBM48, NPVF, MDC1, DEPDC1, FBXO4, ELF2, ADAM19, RPS28, SUV39H1, MAP3K1,
CABP5, ZNF41, GOLGA2, KRT33A, SRD5A3, MICB, UTP14A, NFATC1, FRAT1, GPN2, CHMP2B, RPL23A, C3orf52, POLD1, NAA11, TSR1, ADRA1B, CCDC86, HNRNPA0, DNAI1, DNAI2, PARP1, VWA8, KIR3DX1, KCNA10

Set: GPR160 knockdown 96h PC3
